Organism: Homo sapiens
Source: Enrichr library LINCS L1000 Chem Pert Consensus Sigs
Set type: genes differentially expressed after treatment with a drug or compound
Resource: https://maayanlab.cloud/sigcom-lincs/#/Download

Up-regulated or higher (249):
ADD3, ADH1A, ADH1B, ADH1C, ADIPOQ, ADIRF, ADM, AGR2, AGTR1, AHSG, AKAP12, AKR1C4, ALCAM, ALDH1A1, ALDH2, ALDH3A1, AMBP, AMPD1, ANG, ANO1, ANOS1, ANXA10, ANXA3, APCS, APOA2,
APOB, APOC1, APOC3, AQP9, ARHGDIB, ARHGEF10, ASAP2, ASGR1, ASPN, AXL, BASP1, BEX1, BLNK, BMI1, C1QB, C3, C4BPA, C4BPB, C5, C6, C9, CAVIN2, CCN2, CD14, CD38,
CD40, CD8A, CD93, CEACAM7, CES1, CFH, CFHR2, CHI3L1, COX7A1, CPB2, CPS1, CRISP3, CRP, CST1, CTNND1, CXCL10, CXCL11, CXCL9, CYP2C8, CYP2E1, DDAH1, DEPP1, DIO1, DKK1, DMBT1,
DNAJB4, DPM3, DSG2, DUOX2, ELF3, ETS2, F2RL1, F5, F7, F9, FABP4, FABP5, FCER1G, FGA, FGB, FGG, FGL1, FIS1, FMO3, G0S2, GALNT12, GALNT7, GBE1, GBP1, GC,
GHR, GLCE, GLUL, GNG11, GPRC5A, GPX1, GPX2, GSTO1, GYS2, GZMA, GZMB, GZMH, HABP2, HHEX, HLA-DMB, HP, HSD11B1, ICAM2, ID1, IDO1, IGFBP1, IGSF6, IL1RN, ITGAE, ITIH1,
ITIH2, ITIH3, JCHAIN, JMJD6, KLF2, KMO, KRT13, KRT15, KRT18, KRT19, KRT7, LARP4, LASP1, LBP, LEPR, LGALS4, LIMCH1, LIPG, LOXL2, LTF, LXN, LY96, LYPLA1, LZTFL1, MAFB,
MBL2, MCTP1, MECOM, MGAM, MGP, MMP12, MMRN1, MORC4, MRPS16, MS4A4A, MTUS1, MYH2, MYL2, MZB1, NDUFA1, NDUFAF3, NID2, NKG7, NNMT, NPY1R, NRIP1, OLFM4, ORM1, P4HA1, PAN2,
PCGF2, PDE4DIP, PDGFRL, PFKM, PGD, PIP4K2B, PIR, PLAAT3, PLCB4, PLG, PLIN1, PLK2, POU2AF1, PRDX4, PROM1, PSMB3, RARRES1, RGS1, RGS4, RRBP1, RTN1, S100A8, S100P, SAA4, SAT1,
SELENOW, SERPINA1, SERPINA3, SERPINB1, SERPINB9, SERPINC1, SERPIND1, SERPING1, SGK1, SLAMF7, SLC2A2, SLC38A4, SLC6A14, SLCO1B1, SLPI, SOX11, SOX9, SPINT2, SRGN, STC1, SULT1C2, TBC1D31, TCEA2, TESC, TF,
TFPI, TGM2, TIE1, TLR4, TM4SF4, TMC5, TNFRSF17, TNFSF4, TPM2, TPST2, TSPAN8, TXNIP, UGT2B4, USO1, VEGFC, VNN1, VOPP1, VPREB1, VTN, WEE1, YTHDF1, ZNF22, ZNF318, ZNF423

Down-regulated or lower (245):
ZNF586, INAVA, ARHGAP45, SEMA5A, LGALSL, ITPKB, RBMS1, KRT2, DSC1, IER5, ZMAT3, MMP3, AQP3, ZNF277, MOXD1, GALNT11, SLC38A1, NEFH, HSD11B2, LTB, KLF3, FLG, COG5, IFI6, PELI1,
CBS, PIK3CD, SEMA4C, MCL1, IVL, MKNK1, DNMT1, HAL, MICALL1, CITED2, STAR, S100B, ZNF91, RASA4, RAI2, GLTP, ZNF44, LCE2B, TREM1, LRRN3, SELENOP, PTGER2, COG2, RORA, ATIC,
IL6R, ERP29, CDC42EP3, PDGFC, NUP210, KLK8, FAM13B, GOLGA8A, SPRR1A, GRK2, OASL, CHGB, UGT2B17, ASNS, APPL2, SEMA3C, GNAI1, SKAP2, BSG, TPSAB1, AACS, MPO, GRB7, MAF, REL,
PDZK1IP1, RFNG, OSMR, BCAM, SPRR1B, LIF, ELOVL1, PCOLCE, HNRNPA0, PRAME, AUTS2, GPM6B, SERPINE2, TMEM158, FABP7, EPHA3, NPTX1, SELL, GYPC, MUC16, MX2, MLXIP, CALR, HOPX, ANK2,
SPRR2B, EIF3M, GLB1L2, FKBP10, ENDOD1, STMN2, TMED9, PTPRZ1, THBS4, TMEM259, WT1, RHOG, TENT5A, TATDN2, CXCL1, PPOX, RIOX2, ALAD, TPBG, CTSV, CDSN, CKB, TIMM9, JAM3, CANT1,
STAT3, TGFBR3, APEX1, WWTR1, ASCL1, CEMIP, PRPF4, TUBB2A, SP110, CRYAB, SLC35E1, PEG3, LRRC8D, NFKB2, MAN2B1, HMG20B, TNC, ZNF266, FOXC1, PLSCR3, CDKN1C, KIT, FJX1, OAS3, HEATR1,
LMO3, PRELP, TES, CLTB, HSPA8, NPIPB3, FCMR, SPON1, RBP1, DKK3, DPYSL3, BPHL, ISG15, EGR3, ISG20L2, CLIC5, TXNDC9, KLK10, CXCL14, FGFBP1, PARP2, HERC5, IL10RB, CHL1, TYRP1,
FRZB, CLDN3, EIF5A, APH1A, RNF24, ATP2B1, KLK6, ZNF395, SLC2A1, MFN1, ESRP1, KRT23, AOC1, YWHAB, DSTYK, CHFR, TUBB2B, EIF5B, RAB5C, TPSB2, PI3, PDGFRA, R3HDM4, RASSF2, ITIH5,
NFATC2IP, IPO13, PPP3CA, NSMF, RPS4Y1, SORL1, CHN1, PCSK1N, PCSK1, WFDC1, CA2, IFIT1, DLST, LY6E, CRABP2, BAX, P3H2, FSCN1, RBM26, PRDX2, KLK7, RPS6KA2, IGFBP2, PHACTR4, CCR7,
KPNA6, RNF125, EGLN3, NFATC3, IMPA2, LBH, THY1, KLK5, SMAP1, DLD, NR4A2, NDRG1, SH3GLB2, TRIM14, FASTKD3, FLNA, HDDC2, PLEKHB1, LMO4, CRKL

Gene set: SA-1458902
